Organism: Homo sapiens
Source: Enrichr library LINCS L1000 Chem Pert
Set type: genes differentially expressed after treatment with a drug or compound
Resource: https://clue.io/

Up-regulated or higher (26):
- LHCGR (luteinizing hormone/choriogonadotropin receptor)
- DDR2 (discoidin domain receptor tyrosine kinase 2)
- AGL (amylo-alpha-1,6-glucosidase and 4-alpha-glucanotransferase)
- CLEC4A (C-type lectin domain family 4 member A)
- ATP2B1 (ATPase plasma membrane Ca2+ transporting 1)
- NOTCH1 (notch receptor 1)
- ABL1 (ABL proto-oncogene 1, non-receptor tyrosine kinase)
- BFSP2 (beaded filament structural protein 2)
- COL1A1 (collagen type I alpha 1 chain)
- ZNF83 (zinc finger protein 83)
- ACSF2 (acyl-CoA synthetase family member 2)
- ASMT (acetylserotonin O-methyltransferase)
- PIGF (phosphatidylinositol glycan anchor biosynthesis class F)
- ADCYAP1 (adenylate cyclase activating polypeptide 1)
- ADCY2 (adenylate cyclase 2)
- TCF12 (transcription factor 12)
- OXA1L (OXA1L mitochondrial inner membrane insertase)
- ARRB2 (arrestin beta 2)
- GOLGB1 (golgin B1)
- FFAR2 (free fatty acid receptor 2)
- NAXD (NAD(P)HX dehydratase)
- ARHGAP28 (Rho GTPase activating protein 28)
- CCNA2 (cyclin A2)
- KCNK1 (potassium two pore domain channel subfamily K member 1)
- CA12 (carbonic anhydrase 12)
- ZNF821 (zinc finger protein 821)

Down-regulated or lower (20):
BRCA2, IL16, PDGFRL, APOC4, RRN3, KRT8P12, ATXN7L1, KAZALD1, RRP8, CD4, DNAJC4, SASH3, PSMG1, IPO7, FKBP4, HNRNPH2, COPB2, DNASE2, ICAM3, ITGA2B

Set: CPC014 VCAP 6H-hy-11066-10.0
